Organism: Mus musculus (genes given as human orthologs)
Source: ChEA3 benchmark signatures
Content: genes that go down after a single transcription factor is knocked out, knocked down or overexpressed (GEO study)

Genes (256):
GATM, APOM, PHYH, MCRIP2, NDUFV2, SARDH, ASCC1, CYP4B1, ATP5F1D, RNF181, MIOX, NDUFV1, DCXR, PYURF, SUSD2, ETFA, CDKN3, CALML4, MPV17L, ECI1, SLC5A8, ABAT, HIBADH, HAAO, ATP5PF,
ACOX2, MDH1, SORD, SIX3, FAM151A, ACAT1, SLC22A13, CYB5A, TKFC, SQOR, CMBL, GGT1, SLC34A1, HSD17B10, NAPSA, HEBP1, ITGA1, FOLR1, THNSL2, PCBD1, CISD1, TINAG, ACY1, NDUFA6, PIGQ,
TBC1D20, PGK1, ACADVL, NDUFB11, LAMP2, FMO1, PAH, RETSAT, ENTPD4, CHCHD10, SCP2, TCN2, ATP5MF, PINK1, FUCA1, CTDSP1, ATP5PB, IDH3G, SLC25A4, NDUFB9, SPP2, ENPP2, FBP1, COX8A, GPX3,
SMIM24, ALDOB, SCN11A, BPHL, HADHB, ATP6V1G1, LRPAP1, DAB2, FAHD2A, COX7C, DPEP1, KGD4, COX7B, LRRC19, ADHFE1, KL, ATP5MC3, ATP5PD, SDHA, INMT, ATP5F1A, IDH3B, ACADM, POR, PVALB,
SLC27A2, COX7A2, MRPL20, ECH1, P3H2, ACAD11, ARL6IP1, OTUD3, NDUFA9, BDH2, HAGH, CAT, SLC22A7, NDUFA2, PECR, GCDH, RIDA, TPRKB, COX4I1, ALPL, AADAC, SERPINA6, ABHD14B, RPL36, ACOT13,
TSPAN3, CRYL1, KHK, SIGIRR, COX5B, SLC22A8, EGF, ACO2, TMEM174, ACADL, ALDH8A1, SKP1, SELENOP, SLC1A1, CDA, NDUFC2, PTH1R, FLNB, SLC37A4, PRDX6, ACAA2, CLTRN, ENO1, ACO1, DNAJC12,
MPC1, LAMTOR5, DECR1, APOO, SOD1, NDUFV3, FXYD2, CHST1, ESD, ITM2B, SLC22A6, CRIPTO, NUDT19, AGL, PKP4, MDH2, HSPA9, TM2D2, S100G, PPP1R1A, CGREF1, UPB1, ACSM2A, PDZK1, SLC7A13,
SULT1D1P, GLYCTK, SLC17A1, TNS1, PCCB, MEP1A, PCK1, AASS, ATP5PO, CYCS, PRDX5, TMBIM4, PPA2, ACADSB, SLC7A9, SMPDL3A, FABP3, MRPL12, PTER, QDPR, NDUFS6, GOT2, GLYAT, ATP5MK, COX6A1,
TUBA4A, FTH1, ALDH6A1, OXCT1, CHPT1, NDUFA8, HAO2, ALDH7A1, HNF4A, YRDC, SDHC, SLC17A3, ETFB, H2BC7, AMACR, SELENBP1, NDUFA12, BCKDHA, PGPEP1, OCM, SMS, HGD, AKR1A1, PIPOX, VDAC1,
ABCG2, ACOT2, UGT3A2, AADAT, NDUFB5, SLC67A1, TRIM60, DLST, CUBN, MEP1B, PRDX3, GSTZ1, MCCC1, AMBRA1, ACSM1, TMBIM6, F13B, TIMP3, CLDN10, PMPCB, FDX1, SLC25A5, IAH1, GLUD1, SLC22A1,
TTC36, SLC16A4, UGT3A1, SPNS2, NDUFA1, ACY3

Experiment: GLIS2 KO MOUSE GSE6113 CREEDSID GENE 2133 DOWN
